Gene set: GSE182680,GSE182683 5 V 3 DEXAMETHASONE HUMAN
Species: Homo sapiens
Database: Enrichr library RummaGEO DrugPerturbations 2025
Study: GSE182680, GSE182683
Set type: genes differentially expressed after treatment with a drug or compound
Resource: https://rummageo.com/

Up-regulated or higher (1158):
AACS, AAK1, ABCA7, ABCC1, ABCC2, ABCC5, ABLIM1, ACAA1, ACAD10, ACAD11, ACD, ACIN1, ACOX1, ACSL1, ACSL5, ACSS1, ACSS2, ACVR1B, ADA2, ADAM19, ADAM22, ADAMTS1, ADCY7, ADGRA3, ADGRE5,
ADGRG1, ADI1, ADNP, AEBP1, AFF3, AGAP2, AGAP6, AGER, AGO1, AGO2, AHCYL2, AKAP13, AKAP17A, AKNA, ALAD, ALDH5A1, ALOX5AP, ALS2, AMOT, AMPD3, ANAPC5, ANKFN1, ANKFY1, ANKH, ANKHD1-EIF4EBP3,
ANKLE2, ANKRD11, ANKRD13A, ANKRD33B, ANKRD44, ANKRD52, ANKZF1, ANO5, ANO8, ANP32B, ANXA4, AP2B1, APAF1, APBA2, APEX1, APLN, APOBEC3C, APOBEC3D, APOBEC3F, APOBR, APOL1, ARAP1, ARF3, ARHGAP17, ARHGAP26,
ARHGAP30, ARHGAP31, ARHGAP9, ARHGEF1, ARHGEF3, ARHGEF6, ARID1A, ARID1B, ARID3B, ARL17B, ARMH1, ARMH3, ARRB1, ASAP1, ASB9, ASIC1, ASXL2, ATF7, ATF7IP2, ATIC, ATN1, ATOSA, ATP10A, ATP10D, ATP11A,
ATP1A4, ATP6V0C, ATP8B2, ATXN1, ATXN2, ATXN2L, ATXN7L1, ATXN7L3B, AZIN2, B4GALT1, BATF, BAZ2A, BCL2, BCL2L11, BCL7B, BCL9L, BHLHE40, BICD1, BICDL1, BICRA, BIN1, BIN2, BMF, BMPR2, BOD1L1,
BPTF, BRD3, BRD4, BRPF3, BTG1, BTN3A3, C20orf96, C3orf18, C3orf62, C8orf33, C9orf78, CACNB3, CAMKK2, CAPRIN2, CAPZB, CARD11, CARMIL2, CASKIN2, CASP1, CASP10, CASP2, CASP8, CBFA2T2, CBFA2T3, CBL,
CBX5, CCAR1, CCAR2, CCDC136, CCDC146, CCDC57, CCDC69, CCDC88B, CCDC88C, CCDC92, CCNK, CCNL2, CD2, CD248, CD28, CD37, CD3E, CD48, CD52, CD53, CD55, CD84, CD8A, CD99, CDC25B,
CDH23, CDH4, CDK11A, CDK11B, CDK5RAP3, CDKL1, CELF2, CENATAC, CEP104, CEP41, CEP95, CERS6, CES3, CES4A, CFAP44, CFH, CFLAR, CHERP, CHFR, CHMP4B, CHMP7, CHST12, CISH, CIZ1, CLDN15,
CLIC5, CLSTN1, CLSTN3, CMIP, CMTM3, CNDP2, CNN2, CNOT3, CNOT6, COL7A1, COMMD7, COPA, COPB2, COTL1, CPT1A, CPT1B, CR2, CREB3L2, CREBBP, CROCC, CRTAP, CRTC1, CSAD, CSNK1D, CSTB,
CTC1, CTDNEP1, CTDSP2, CTR9, CTSA, CTSB, CTSD, CTSH, CUX1, CXXC5, CYFIP2, CYP2U1, CYP4V2, CYTH1, DAZAP2, DCAF5, DCAF7, DCAF8, DCHS1, DDHD1, DDI2, DDIT4, DDX17, DDX23, DDX42,
DDX5, DDX51, DDX60L, DEF6, DEGS1, DENND1C, DENND2D, DENND4B, DENND5A, DGKA, DIAPH1, DIP2B, DMTF1, DNAH1, DNAJB6, DNMT3A, DNPEP, DOCK8, DOCK9, DPF3, DPP4, DROSHA, DSCAM, DTX3, DUSP6,
DVL3, DYNC1H1, DYNC2I1, DYNLL2, EDC3, EEIG1, EEPD1, EFCAB14, EFR3A, EIF1, EIF2AK1, EIF2AK4, EIF2B1, EIF3A, EIF3C, EIF4EBP2, EIF4G2, EIF5B, ELF4, EML3, EML6, ENTPD4, EOMES, EP400, EPAS1,
EPB41L2, EPHB1, EPSTI1, ERICH1, ERN1, ESYT1, ETS1, ETS2, ETV6, EXOC6B, EXOC7, EXOG, EZH2, FAM120AOS, FAM120B, FAM193A, FAM193B, FAM217B, FASN, FBN1, FBXO32, FBXO41, FBXW2, FBXW8, FCGBP,
FCHSD2, FCMR, FER, FGD5, FHIP2B, FHIT, FKBP1A, FKBP5, FLCN, FLT1, FLT4, FMNL1, FMNL2, FMNL3, FNBP4, FOXJ2, FTH1, FTSJ3, FUS, FZD6, GAB2, GAB3, GABARAPL1, GABBR1, GABRA5,
GAL3ST4, GALNS, GALNT6, GATA3, GATAD2B, GBP1, GBP4, GCN1, GCSAM, GDF11, GDPD5, GGA3, GGT7, GIMAP1, GIMAP1-GIMAP5, GIMAP5, GIMAP6, GIMAP7, GIMAP8, GIT2, GLIPR1, GLUL, GMIP, GNA12, GNG2,
GNPTAB, GNS, GOLGA1, GOLGA3, GOLGA7, GOLGA8B, GOLGB1, GPR153, GRK5, GSDMB, GSTK1, GTF2I, GUCY1A1, HCLS1, HDAC7, HECTD3, HECTD4, HELB, HELZ, HEMGN, HEMK1, HEXIM1, HGSNAT, HHIP, HIF1AN,
HIPK1, HIPK2, HIVEP3, HLA-E, HLF, HMBOX1, HNRNPA1, HNRNPA2B1, HNRNPA3, HNRNPD, HNRNPH3, HNRNPM, HNRNPUL2, HOXB3, HSF4, HSPA5, HUWE1, ICA1L, ICOS, IDS, IFIH1, IFT172, IKBKB, IKZF4, IL12RB1,
IL16, IL17RA, IL18BP, IL18R1, IL27RA, IL2RB, IL4R, INPPL1, INTS6L, IPCEF1, IPO8, IQGAP2, IQSEC1, IRAK4, ISG20, ITGA1, ITGA6, ITGAE, ITK, ITSN2, JAK3, JAKMIP1, JAKMIP2, JMJD6, JPH1,
JRK, KANSL1, KAT6A, KAT6B, KCNAB2, KCNJ11, KCNMB4, KCTD1, KDM2A, KDM2B, KDM3A, KDM5D, KDM6B, KIAA0040, KIDINS220, KLF6, KLF9, KLHL3, KLHL6, KMT2B, KMT2C, KMT2D, KMT2E, KRI1, L3MBTL1,
LAIR1, LAPTM5, LARP1, LARP4B, LASP1, LAX1, LCP2, LDB2, LDLRAD4, LENG8, LETMD1, LIAT1, LIMD1, LITAF, LMO2, LOC102724560, LONP1, LONRF2, LPAR2, LPAR5, LPIN1, LRIG1, LRRFIP1, LSAMP, LSP1,
LTB, LUC7L, LY6G5B, LY9, LZTS1, MAML1, MAN1A1, MAN2A2, MAN2B2, MANBA, MAP1LC3B, MAP2K3, MAP2K6, MAP3K12, MAP4, MAP4K4, MAPKAPK2, MAPKAPK3, MARCHF9, MARF1, MAST3, MAST4, MAT2A, MAVS, MAX,
MBD4, MBD6, MBTPS1, MCC, MDC1, MEAK7, MED28, MEN1, METAP1, MFHAS1, MFSD6, MGAT5, MGRN1, MICAL1, MKI67, MLLT6, MLXIP, MON1B, MON2, MPHOSPH8, MPZ, MRNIP, MRTFB, MSL3, MSN,
MTCL2, MTMR1, MUC4, MYD88, MYO18B, MYO1B, MYO1G, MYO5A, MYO9B, MZF1, NAA40, NAA60, NABP1, NBPF11, NBPF12, NCAPG, NCKAP1L, NCOA1, NCOA6, NCOR1, NCOR2, NDST3, NEK9, NEXN, NFAT5,
NFATC1, NFATC2, NFATC2IP, NFILZ, NFKB1, NFX1, NFYA, NIPAL3, NIPBL, NKG7, NKTR, NLGN3, NLGN4Y, NLRC3, NLRC5, NLRP1, NOL3, NOVA1, NPAS2, NPEPL1, NPEPPS, NPHP3, NPIPA2, NPIPB11, NPIPB13,
NPIPB15, NPIPB2, NPIPB3, NPIPB4, NPIPB5, NPIPB7, NPLOC4, NRDC, NSD1, NSMAF, NSRP1, NUMB, NUP214, NXF1, NXPE3, OAS2, OAS3, OFD1, OGA, OGT, OPTN, ORAI1, ORAI2, ORMDL3, OSBPL3,
OSBPL5, OXNAD1, P2RX4, P2RX5, P2RX7, P2RY10, P4HB, PABPC1, PABPC1L, PACSIN1, PAG1, PARP12, PARP14, PARP15, PARP9, PAXIP1, PBX2, PCBP1, PCBP2, PCDHA6, PCNX2, PCSK7, PCYOX1, PDE1B, PDE4DIP,
PDE7A, PDLIM5, PDPR, PDXK, PECAM1, PEX5L, PFKFB2, PGGHG, PGPEP1, PHACTR4, PHC1, PHF8, PHYKPL, PI4KA, PIGG, PIK3C2B, PIK3IP1, PIK3R1, PIK3R5, PIK3R6, PILRB, PIP4K2B, PITPNA, PITPNC1, PITPNM2,
PLAC8, PLAGL1, PLAGL2, PLCB2, PLCG1, PLCL2, PLEC, PLEKHA2, PLEKHG4, PLEKHM1, PLGLB1, PLPBP, PLXDC1, PLXNA3, PMP22, PNKD, PNMA2, PNN, POGZ, POLE, POLG2, POLR2A, POLR2J3, POLR3A, POLR3GL,
POM121, POM121C, POU2F2, PPIL2, PPP1R18, PPP1R21, PPP1R3E, PPP1R9B, PPT1, PRDM2, PREX1, PRKAR2A, PRKCA, PRKCB, PRKCD, PRKCE, PRKCH, PRKDC, PROSER1, PRPF19, PRPF8, PRR12, PRR13, PRRC2B, PRRC2C,
PRSS21, PSMC5, PSME3, PTGER2, PTGER4, PTGIS, PTK2B, PTPN23, PTPN3, PTPRA, PUS1, PXDN, PYHIN1, QRICH2, R3HDM1, R3HDM2, RAB11FIP1, RAB29, RAB32, RAB37, RAB43, RAB5B, RAB7A, RABL2B, RALB,
RALGAPB, RALGPS1, RANBP10, RAPGEF2, RASA3, RASAL3, RASSF2, RASSF3, RASSF4, RBL2, RBM15, RBM19, RBM33, RBMS1, RBMS2, RCAN3, RCSD1, RDH10, RDH13, RDH5, REC8, RECQL, RGPD1, RGPD2, RGPD3,
RGPD5, RGS10, RGS14, RHOBTB1, RHOU, RIGI, RIMS3, RIN3, RINT1, RIPK1, RIPOR2, RNASET2, RNF10, RNF130, RNF138, RNF144A, RNF145, RNF157, RNF166, RNF213, RNF24, RNF44, RNLS, RPLP1, RPRD2,
RPS16, RSAD2, RSRP1, RUNX2, RUNX3, S1PR1, SAFB, SAFB2, SAP30L, SASH3, SBK1, SCAF4, SCART1, SCN7A, SCN8A, SCN9A, SEC14L1, SEC16A, SEC23IP, SEC24C, SEC31A, SEC31B, SEC61A2, SEMA4D, SEPTIN1,
SERINC5, SERPINF1, SETD1A, SETD1B, SETD2, SETD5, SF1, SF3A1, SFSWAP, SH2B1, SH2B3, SH3BGRL3, SH3BP2, SH3PXD2A, SHANK3, SHISA2, SIDT1, SIGLEC6, SIK3, SIPA1L3, SIRAL2, SIRT7, SKAP1, SLA2, SLAMF1,
SLAMF6, SLC11A2, SLC12A6, SLC18A2, SLC20A2, SLC22A23, SLC22A5, SLC25A30, SLC25A44, SLC27A3, SLC35C1, SLC35D1, SLC35E2B, SLC35E3, SLC35F3, SLC38A7, SLC39A11, SLC44A2, SLC45A4, SLC4A4, SLC4A8, SLC6A4, SLC7A6, SLCO3A1, SLFN12,
SLFN12L, SLFN13, SLFN5, SMAP2, SMARCC2, SMARCD1, SMCR8, SMG1, SMG7, SMIM24, SMIM3, SMOX, SMPD1, SNAP29, SNRNP200, SNX19, SOAT2, SOBP, SOCS1, SOCS2, SON, SORBS3, SORL1, SP100, SP140,
SP140L, SP2, SPG7, SPMIP4, SPNS1, SPOCD1, SPPL3, SPTBN2, SRCAP, SRP68, SRRM1, SRRM2, SRRT, SRSF4, SRSF5, SRY, SSBP3, SSH1, SSH2, ST3GAL1, ST3GAL5, ST6GAL1, STAC3, STARD5, STAT2,
STAT4, STAT5A, STAT5B, STAT6, STIM1, STING1, STK10, STN1, STRADA, STX16, STX2, SUGP2, SULT1A3, SUPT6H, SUSD6, SWAP70, SYNE1, SYNE2, SYNE3, SYNGAP1, SYNJ1, SYNJ2, SYNRG, SYT15B, TACC1,
TACC3, TAF1, TAF15, TAF3, TAF7, TAGAP, TAL1, TAMALIN, TANK, TAPBP, TARBP1, TARDBP, TATDN2, TBC1D20, TBC1D22B, TBC1D4, TBCD, TBL1X, TCAF2, TCF7, TCF7L2, TCHP, TCIRG1, TELO2, TENT4A,
TEP1, TEPSIN, TESC, TESPA1, TET3, TFAP2C, TFCP2, TGOLN2, TIAL1, TIMELESS, TIRAP, TLE3, TMBIM6, TMC6, TMC8, TMEM127, TMEM131, TMEM164, TMEM217, TMEM229B, TMEM63A, TMEM94, TMT1A, TNFSF10, TNFSF8,
TNRC6A, TNRC6B, TNRC6C, TOGARAM2, TOP1, TOR3A, TOX, TP53INP1, TPM3, TPST2, TRAF3, TRAF3IP3, TRAF5, TRAK2, TRANK1, TRAPPC1, TRAPPC9, TREML2, TRERF1, TRIB2, TRIM14, TRIM22, TRIM25, TRIM38, TRIM41,
TRIM52, TRIM56, TRIM66, TRIM71, TRIM8, TRPM2, TRRAP, TSC22D3, TSEN54, TSKS, TSLIG3A, TSPAN14, TSPAN5, TSPAN7, TSPOAP1, TSPYL5, TTC13, TTC24, TTC39B, TTLL3, TTPAL, TUBA4A, TUG1, TXK, TXNIP,
TYMS, U2AF1, UBA7, UBALD2, UBASH3B, UBE2R2, UBE2V1, UBE3B, UBE4B, UBP1, UBR4, UGP2, ULK1, UNC119B, UNC13D, USB1, USF3, USP20, USP25, USP36, USP4, USP7, USP9Y, UTP3, UTP4,
UTRN, UVSSA, VAMP1, VAMP2, VANGL1, VAV3, VIPR2, VNN2, VPS13B, VPS13C, VPS33A, VPS35L, VPS37B, VPS39, VPS53, VSIR, WASF2, WASHC2A, WASHC2C, WASHC5, WBP1L, WBP2, WDR19, WDR26, WDR82,
WDR91, WIPF1, WIPF2, WIZ, WNK1, WWP1, XBP1, XPNPEP2, XRRA1, YJEFN3, YKT6, YLPM1, YPEL3, YWHAB, ZACN, ZBED3, ZBTB40, ZBTB7A, ZC3H13, ZC3H4, ZC3HAV1, ZCCHC14, ZDHHC23, ZDHHC6, ZFAND3,
ZFC3H1, ZFP36L2, ZKSCAN1, ZMAT1, ZMIZ1, ZMIZ2, ZNF154, ZNF215, ZNF26, ZNF266, ZNF276, ZNF318, ZNF335, ZNF384, ZNF445, ZNF528, ZNF558, ZNF587, ZNF664, ZNF677, ZNF721, ZNF740, ZNF761, ZNF778, ZNF780B,
ZNF814, ZNF827, ZNF84, ZNF862, ZNF891, ZSCAN18, ZSWIM8, ZZEF1

Down-regulated or lower (1419):
EPRS1, H1-0, SRSF2, LDLR, MED12, CRB1, BTN3A3, FDFT1, FIRRM, PSMA1, HSD17B8, EIF4A1, MCM3, THAP7, SIPA1, RAD18, MZT1, SLC7A11, TRUB1, CEP128, EXOSC5, GLCE, TUBGCP3, PHF7, CIAO3,
TCP1, CCNA2, FLNA, DNPH1, SNX5, TXNDC12, HAUS1, SLPI, SNU13, SMAD7, PLCL1, FAM107B, EGLN2, SP3, SLIT3, KLHL15, UIMC1, KIF2A, HDAC4, PLCB1, KANK2, CPSF3, RCC2, RPS6, EIF4EBP1,
RPS29, FXYD2, EXOSC8, ADIPOR1, SOAT1, SLC25A11, HACD3, CHD1L, PANK3, PARD3, PCBP3, SNRPG, CD38, PLAU, TMEM258, BRSK1, EDEM3, WDHD1, RPL31, FANCI, SLC39A9, ASS1, CDCA5, PRPF6, MXD3,
CUL5, IVNS1ABP, CHD7, CD320, MCMBP, CIAO2A, RPL17-C18orf32, ORC3, UQCRHL, RFC3, MZT2B, ANP32A, RPL23, FAM234B, PRC1, H2AC4, RPN2, RPL12, NCAPG, NOTCH3, NUP58, DYNLT3, MRPL39, CCT8, BRCA2,
IRX1, RNMT, DUT, DENND6A, SNRPA, DLAT, HNRNPC, AUNIP, CSNK1G3, NIF3L1, PGAM4, H3C7, YDJC, UQCR10, ELOVL4, CCDC50, CTNNB1, CDC42BPA, CLMN, BICD2, PMEPA1, TXNRD1, TMTC4, BORA, EGR1,
HAUS4, NIPSNAP1, FBXO7, PCNX1, TMEM141, MYL12A, RRP1B, OAZ1, SASS6, JPT2, NAT14, FBXO5, ELAPOR2, IRX5, LRPPRC, SLC7A3, MFAP4, UXT, CPXM1, HNRNPR, TANC1, GUCD1, TBC1D8, H1-2, ZNF358,
CIAO2B, APIP, ZNF460, ISG15, PCLAF, ZNF24, NDUFA7, CXCL3, CENPU, NCAPH2, CCT3, TRAPPC8, GPSM1, H2AC7, XRN2, GPD2, TKT, RPS27, KNTC1, NOTCH1, UBE2E2, PAIP1, ZMYND19, KIF20A, PTTG1IP,
MEX3C, SNRPB, DMAC1, ARHGEF10, ALAS1, GTF2B, TRIB3, GOLIM4, H2BC15, CDCA4, ENDOD1, HSPA14, CEP70, CYP1B1, USP53, XRCC6, H2AC25, RBM38, SOD1, GATD3, CYB5A, ITPRID2, NAA38, MARCHF7, POLR1D,
TPX2, CKAP5, CCNG1, RBX1, IDH3A, RDH11, EME1, PPY, ZNF680, KIF23, PHF5A, SREBF1, PDIA3, CEP97, H2BC21, TUBA1B, QTGAL, ATRN, PPP2R5C, RPS3A, CKAP2, RAG2, LIN9, MSH2, HMGCR,
CCT4, HSPA8, DHX8, CD81, FTL, PELI1, EPOP, ZNF821, TALDO1, EIF6, RBBP8, PPP6R3, SEPHS1, RPL36AL, NUF2, DIAPH2, EBPL, PAICS, NDUFS1, BUB1B, SUB1, FLOT1, IMPDH2, RPLP2, MRPL17,
SKA3, ZNF714, CCT6A, SLIRP, TMX4, PRDM13, UQCRC1, SCML2, H2AX, NREP, B2M, TET1, SRD5A3, RPL37A, PSMA4, MAZ, ZEB2, SP4, GFI1, CD1B, SNRPD2, PSMA5, NDUFAF3, SLAIN1, LONP1,
ATP9B, TOMM40, RAP2A, VIM, ESD, CDKN2C, RNF13, ESCO1, PAQR4, PSME1, MRPL57, LRRC28, NUP133, AIF1, CLIC4, S100A4, UBL7, H2BC13, NENF, SLC66A2, RPS10, QSER1, RFX2, USP21, FAM53C,
TOPORS, H2BC14, SH3TC1, TMEM106B, DHCR24, CEP170, NEIL3, ZNF148, DPYSL2, STAG2, HDLBP, DPY19L1, MTHFD2, ANO9, CENPH, BRIP1, GNB1L, CSDE1, SMARCA2, PRMT1, MRPL14, CCNB1, LTAP1, ADPRS, NKD2,
PRKCZ, RPS20, RPL35A, PHKA1, TSHR, RPS25, GGCT, CEP76, NAPG, JPT1, PRDX1, HLTF, P4HA1, IMPA2, CDC27, EPHX2, MTSS2, MYC, CHAC1, HSPA9, POLD1, AKAP12, PAFAH1B3, ELF2, MYCBP2,
CCNF, CCT2, TMEM271, COX8A, MRPL13, PCSK5, BEX3, APP, PTPRU, COXFA4, POLD3, GAPDH, KDM1A, AHCTF1, NAPRT, CMSS1, ABTB3, PTAR1, PSMB3, CFDP1, BUD13, DLGAP5, MCM7, FRMD4B, COQ8A,
EID1, RPS3, PPP1R15A, LNPK, ERH, SDE2, TMEM71, SLC44A1, ATP5F1A, NETO2, ARL6IP1, DUSP10, RBBP9, RUBCNL, DSCC1, ELP2, CCDC18, SEC23A, KNL1, RPS23, CLIC1, DHFR, ZNF85, ASAP2, RUVBL1,
MMADHC, SPC24, LZTFL1, NAMPT, GPR160, CFAP20, S100A11, U2SURP, FYRD1, SUMO2, HMGA1, H2AC14, TK1, SRPK1, SIAH2, CCND3, NUP35, ARK2C, PPIA, KIF4A, GNAZ, FIGNL1, MYB, NAT8, ALDOC,
RTRAF, SCRN1, HSPA6, RTCB, TUBA1A, TOP2B, SMC4, EIF3L, RNF169, TEX19, PPP1R14B, CHCHD2, PTPRM, BLM, THOC3, EIF2S3, GCHFR, GRN, RIOX2, RPS27A, ZNF678, RHOC, EEF2, ACTR1B, MPP3,
POLE2, JADE1, PFN2, TMIGD2, CD1D, ZDHHC4, SKA2, UBE2Q2, CDC5L, GPANK1, GAS7, GARS1, DDIT3, RAG1, B3GNT2, ABCG1, HSP90AB1, TXNRD3, CNKSR3, CCT7, CTDSPL2, METTL9, ARMC6, SSR4, PFKP,
NEXMIF, SFXN1, UBR7, CEP85, CNKSR2, FBXW11, DUSP2, FLNB, NARS2, MRPS21, POFUT1, ANXA1, SFRP5, H4C15, NUP43, GTF2F2, SHQ1, PFKFB4, ADAMTS17, H2BC18, VPS35, PKM, COX6B1, RPA3, H3C13,
AGRN, PHKB, DNAAF3, PSMB1, IWS1, BOLA2B, NT5C3A, ZMYND8, POLE3, EXOC4, MLH1, SERPINH1, CHMP1B, ECSIT, WRNIP1, DBNDD2, ATRAID, SNRNP40, CCNE2, ANLN, ASF1A, TRPC4AP, NDUFS5, RPL38, MORF4L2,
JUN, CCR9, NDUFB4, XRCC5, TRMT112, EEF1B2, ZNF451, CDC6, RPL3, PPA1, ANAPC15, NCKAP1, ALYREF, SMPD3, POU3F2, RPL15, ABCE1, PDPK1, STRBP, ABCB7, FAT1, SPG11, EDF1, RPL23A, PCCB,
EXO1, IKZF2, GNA15, DCAF6, COX5B, RPS19, NDUFS4, CAND1, EPHB6, RPS7, MIS18A, TARS1, LOC102724023, DYM, CRABP1, ERLIN1, NUTF2, SLC2A1, BSG, AKT3, MGST3, WDR76, MXI1, PLPP1, RPL35,
DYNC1LI1, VDAC1, FRG1, PCDHB11, SMAD2, MIS18BP1, LLGL1, PACSIN3, KIF22, RPN1, NDC1, ARPP21, PUDP, EIF2S2, AKR7A2, ZNF473, SAMD13, IPO5, NUP205, EEF1G, RLIM, MRPS18A, NECTIN3, SLC38A5, BZW2,
PTMA, OBI1, COPS3, PSMD8, KLHL11, DYNC1I2, PSPC1, CCT5, NAE1, CSTF1, XPOT, RAD21, RCC1, SLC16A1, LMO4, PSMD7, MRPL3, CRYBG1, ATP11C, SCAMP1, GMNN, HMGB1, MCCC2, RPS5, ELOB,
IGF2BP3, WEE1, RCOR1, STS, RBMX2, FAM53B, LYST, UHRF1, LRRC40, BAG2, PLEKHG1, MDH1, FOS, COX7C, POLD2, SNX4, H2AC12, DIS3, UTP25, CEBPZ, PGK1, CEP192, TP53I13, PSMG2, ARHGEF5,
BAIAP2, PDCL, KIFC1, EVI2A, RPS15A, PSTPIP2, UBC, GLCCI1, SEPTIN11, PTPMT1, PDXP, KLF15, HTATIP2, CACYBP, H2BC11, KREMEN1, PTCRA, UTP18, ZNF695, TEDC1, HAX1, SMAD5, RIMKLA, CYSTM1, SETD3,
RUVBL2, PSAT1, DEPDC1, CDKN1B, IRF2BP2, RPS9, BARD1, CRNKL1, RAD23B, TUBB, MYLIP, PSMB5, ATF7IP, EIF3E, SLC39A10, ARHGAP15, RBM15, SH3GL3, GINM1, RPL36A, ASCC3, DGCR6L, RPL37, PLAG1, COPB1,
RAI1, GNL3, MSH6, RPS13, LIN7C, COX7B, CHEK1, IDH2, FAM216A, KIF5C, RBBP7, RPL18A, SLC12A7, H1-5, CSNK2A2, LGMN, CCNH, PKP1, MT1F, MUSK, TTK, TUBB6, BTG3, NDUFA13, RWDD1,
PLIN3, EIF2A, TCFL5, ATF4, USP51, ZNF629, DYNC2I2, NUP155, NSF, CENPF, GALNT15, HAT1, ZNF280D, B4GALT5, GFPT1, SLBP, DVL1, UQCC2, PWP2, VRK1, PHB2, FAF1, NASP, CDC45, PRMT5,
DDIAS, MCM10, NUP93, RPL39, SUSD4, EIF3M, B4GALNT1, UBB, H2BC9, CALR, NRIP1, S100A9, TMEM97, DNAJC15, TMEM131L, SPTBN1, ZNF562, THEMIS, VLDLR, RBFA, TSPAN6, RAD23A, SNRPE, AFG3L2, NDUFA6,
RRAGD, UBE2C, P2RY1, NRN1, RCAN2, ATF5, UQCRB, MTFP1, STK32B, CCDC144A, NPM1, SLC25A15, BUB3, H2AC21, NEK2, FBXL5, ADNP2, YBX1, SNRPN, H2AC20, GNAI3, UBE2J1, ZNF101, AK4, UQCRFS1,
HSBP1, PDIK1L, C12orf57, TSKU, NDUFB11, RPL34, LOC112694756, NUP88, CTNNAL1, RBFOX2, NDC80, SPTLC1, POMK, LRIG3, YIF1B, RPL30, NLE1, AURKA, REPS1, PMAIP1, PAFAH1B2, SETD7, ZNF280C, TMCO4, CAMK2D,
KBTBD11, RBM3, UCHL3, JSRP1, SERPINB9, MYH10, UBA2, RHOB, RPL11, GTPBP4, DYRK1A, SLCO1A2, CDK17, ILF2, RPL10A, HINT1, EEF1E1, UBE2S, KCTD12, GBE1, TTC7A, SLC4A7, HMMR, TOPBP1, SCLT1,
KIAA1671, HPDL, TBX20, VMA21, CEP57, CASP7, MRPL48, RPS15, USP37, LRP5, CHAF1A, PHF21B, RPL21, PSMB6, FMN1, TUBG1, RFX5, MTREX, ZNF22, CDC25A, RFC4, ITFG1, PTPN2, OAT, BUB1,
PER3, PRDX2, GCAT, YWHAH, AURKAIP1, MEX3B, TCEAL9, DHPS, SLC6A20, NBAS, H2AC6, UBE2T, TRAF7, CDKN1C, THSD7A, NXT1, VAPA, PHB1, HLA-A, OST4, CDK1, SYF2, COPS2, RAB3D, TEDC2,
RMND5A, CETN2, GZF1, C1orf21, ZNF277, POLR2M, NEO1, UQCRH, PELO, RPS24, KPNA2, CEP295, RAB33B, GMFG, PRNP, MGAT4A, CD151, THOC7, ALDH3B2, RPL32, PRIM2, ABHD17B, PUF60, COX7A2, RPL41,
RPS21, ACSL4, RPL7A, EIF3D, NUCB2, TPI1, CD1E, NLGN4X, HOOK2, EIF4B, IPO7, HNRNPLL, BTBD3, DBN1, KDM5B, CENPVL3, ZNF644, COPE, CRK, GAS2, EML4, TMSB15B, IARS1, LGALS9, RESF1,
EPB41L5, BID, ARG2, TP53RK, SALL3, UEVLD, GTF3C5, ASF1B, H2BC5, MASTL, PALS2, CLNS1A, KIF15, RNASEH2B, CPAP, RPL29, SLC1A5, PSMA7, VOPP1, BCAT2, NUP98, TMSB4X, ZSWIM6, SDHB, ALKBH5,
RPL19, SEH1L, DIXDC1, ZGRF1, FOCAD, SRPK2, PYCR1, PPM1G, GMPR2, SARS1, HOMER1, PDE3B, TBC1D31, ZNF724, ZNF423, CDC25C, ALDH6A1, CNTRL, ECT2, RARS1, HDIP1, TXNL4A, MYL12B, S100A6, PPME1,
USP1, H2AZ1, RPS14, ANP32E, ZEB1, EIF4A2, LRR1, RCCD1, DDTL, ALMS1, WDR43, TOGARAM1, NOP56, MTX3, AGTPBP1, MGA, NARS1, QARS1, ST13, INSIG1, SESTD1, PIBF1, ETV5, VPS51, CORO1B,
C1QBP, CSKMT, VDAC2, DCLRE1B, OIP5, TBC1D5, ENO1, HNRNPL, ARHGAP5, SPAG9, HELLS, SNRPB2, SLC8A1, ARHGAP12, AXIN2, CCDC15, HSPA1B, AGBL5, PRELID3B, GNAS, EFL1, RPL26, HSPA13, ZNF486, BNIP2,
TOMM70, AMOTL1, PPP2R3B, TRPV6, COX5A, TRIM44, PSMA2, RSRC1, PMPCB, NELFE, YEATS4, RPL18, SLCO4A1, NEDD1, CD4, IGBP1, DNAJA2, BTF3L4, NPR2, DDX24, CD1C, GINS2, PDLIM7, RPS2, DDB1,
BNIP3L, UBA52, SACK1D, TES, RTTN, PCK2, MICU2, ZCCHC2, NDUFV2, THOC1, JADE3, UQCRC2, RORC, TXNL1, SERF2, TMEM183A, GXYLT2, PDGFC, PTPRS, H1-3, EIF3I, H2BC4, PELI2, E2F2, HMGA2,
NUCKS1, IGLL1, IRAG2, BCL11A, CDR2, ERI2, SRSF8, TMEM101, HYAL2, MAP3K1, PDIA6, SCCPDH, CHI3L2, H2BC12, TLE4, GALNT18, REXO5, BRIX1, UBE3A, FA2H, NTHL1, CARHSP1, TNFRSF21, FANCD2, RAB11A,
PBK, B3GAT1, FXYD6-FXYD2, THOP1, DARS1, H2BC17, NR3C1, SLFN11, KARS1, EEF1A1, TPGS2, MCM5, CSNK2B, YIPF6, RNPEP, PSMB8, RNF181, IGFBP2, IQCB1, MAPK6, DAAM2, PTTG1, PRIM1, OLA1, SMARCC1,
TMED8, VPS72, CCNE1, RPS12, AQR, KIF18A, POLR2H, CHEK2, RPRD1A, KIF16B, CENPN, CDC20, TOP2A, ARL4A, IL7R, CD3D, NME1, HAUS7, SOAT2, H2AC11, LMAN1, THAP12, PSMD14, PCCA, FBXO34,
SAE1, MRGBP, LEF1, STK26, CDCA7L, LRIF1, TREX1, SKIC8, RFTN1, CRYBG3, SSRP1, STK39, SEC23B, DUSP12, CFAP68, PSMA6, SLC3A2, CSE1L, SYNGR1, NDUFS8, ARHGEF11, ITGB2, PIH1D1, TMEM59, B4GALT2,
HDGF, KCTD20, HSD17B4, CNBP, TIMP2, CALM2, LDHB, RAPGEF5, MCTP1, PCNA, CENPQ, RNASE7, RPL7, HMGB2, NDUFA1, SALL2, JAM3, EIF2S3B, ITGA4, CDT1, SMCHD1, STIL, KEAP1, FEM1B, TNIK,
GALNT1, CLPTM1L, SF3B6, SET, RPL13A, CANX, SREBF2, CTCF, CKS1B, DNM1, ERAP1, TFDP2, SNRK, PTDSS1, DIAPH3, MLLT11, KNSTRN, BTBD10, DEK, HIGD2A, SQLE, FSTL1, EIF3F, E2F1, NCAPH,
MKNK2, ABCA1, NUSAP1, GALNT12, TDRD3, KLHL23, WDR74, SPAG5, FYB1, FAM162A, SLC6A6, ADAM9, RPL27, FUNDC2, PLS1, TUBB4B, RNASEH2A, OXCT1, ACTL6A, NBEAL1, BTBD1, LRIG1, ACTN1, GRPEL2, MND1,
RPS8, CEP350, HBP1, PFKL, GNPDA1, MIB1, CERCAM, TNFAIP3, BNIP3, NGRN, CHD1, SLC39A6, RBM10, RRM1, DEPDC1B, TMPO, SLC19A1, DNAJB9, ETFA, ID3, ZNF273, AK2, GSTM3, IER2, FEN1,
SLC41A3, HIF1A, NPPC, LARS1, WDR54, RPL9, MIA3, ECM1, POLGARF, PLCG2, TERT, RACK1, PGRMC1, DAB2IP, SPRY4, CMTR2, RDX, RPL27A, HNRNPF, CCNB1IP1, PDHB, SELL, TCF12, PHF3, SMAD4,
H2BC26, SERGEF, ALDH3A2, FAM111B, TSTD1, SKA1, GMPS, OGN, FASTKD4, EPHB2, ZNF367, NRARP, SNX20, ATAD2, SSBP2, RFC2, CCNB2, RPS18, RSL1D1, ZNF184, PDHX, PXYLP1, SHMT2, VAT1, CBX3,
RPL36, RSL24D1, APBB1IP, ZNF652, TMEM256, IST1, LSM3, TADA1, RPL14, KIF5B, TLE1, RPL5, RPS11, NCOR2, H1-4, FGFR1, AURKB, SHMT1, ATP5F1C, KIF2C, ACSL3, BCL11B, TMEM107, ZIC2, AKR1C3,
DAB2, MRPS27, ADRM1, SMIM15, RPS17, DTL, DSN1, ERGIC3, PHGDH, TOX4, RMI2, NR1D2, RAB3GAP1, RPL4, CWC15, ABCA5, BCHE, TBCA, CEBPG, ATP5F1E, UBE2E3, GDI2, SINHCAF, RANBP1, MAGED2,
RORB, FBXO22, ZNF627, CHRNA3, BRD7, DNAJB1, SDHA, SSX2IP, CNN3, RPS4X, PHLPP1, LMNB1, TDP1, HAUS2, CA8, BCKDHA, ZNF43, HBS1L, SORD
